# CRCGN017_MCF10A.WT.HP_24H:A21

Organism: Homo sapiens
Source: Harmonizome dataset Carcinogenome Chemical Perturbation Carcinogenicity Signatures
Set type: small molecule perturbation
Association: gene-small molecule perturbation associations by differential expression of gene following small molecule perturbation
Measurement: gene expression by L1000 assay

dibenzo[a,l]pyrene 10.8 um perturbation at 24 h in MCF10A.WT.HP (Carcinogenome)

Increased expression (1000):
NANOS3, ST3GAL5, COL11A1, MAMLD1, ZNF250, TGFB3, HBB, SCRN1, NFKBIE, MMP2, GSTZ1, STAP2, DENND2D, CNMD, CHRNG, TBX21, SGPP2, WASF3, CERK, AGR2, RAB21, VTCN1, CCL3L3, NMBR, IKBKE,
OR7C2, ANO2, AIPL1, MAGEL2, NFATC3, MXRA5, COLEC10, MYL9, CA10, HOXC11, CAPN9, SSTR4, ACVRL1, TRIM13, ZNF816, ACTN3, CCDC30, CTNND2, ACAA1, LRRC32, RIT2, TAS2R16, OR3A3, PTGIR, MAP3K3,
WASHC5, GRIN2A, GRM6, OR1F1, FCN2, SPATA7, COL5A2, ENTREP1, MLLT3, PGP, KCNMB4, DNAH2, ODAD2, PRSS23, CLEC4M, KIAA1614, PSG2, GPR176, RCBTB2, TUBA8, GTF2IRD2B, CYP1A2, CYP17A1, CYP2A6, RASGRP3,
MMRN2, PRDM14, SPTB, PSME3IP1, IFNA7, MYBPH, HOXC5, KCNA1, ADAM21, PTPRD, PSG6, KRT83, ZSCAN9, RAPSN, CADM1, KRT32, KCNA5, PMAIP1, ZNF696, IL1RAPL2, CRIM1, ZNF324, ZNF350, MKS1, NEB,
CHRNA1, CCL4, LRCH1, WSCD1, MYO1D, ZNF34, DGKI, ZNF548, DPP6, NPAP1, ZBTB44, NHLH1, GNB3, TMLHE, PPP2R5E, IL25, CD83, ARMCX5-GPRASP2, KCND2, MIMS2, PLSCR1, ONECUT1, ASCL3, MASP1, HGFAC,
LOC128966586, INHBC, ENO3, SCN4A, TAAR2, KIR2DL5A, HEYL, FARP1, WRNIP1, OPRK1, MTM1, FLT4, KIF26B, LRRK1, EFR3B, MYOM2, IL22, ZSCAN2, IFNA10, PTK2, ALAS2, LGI2, CCR9, SEMA3E, CFAP69,
GRAMD1C, CEP72, RLN2, EGFL6, GRPR, APBA1, CRYBG3, N4BP3, S100A5, ULBP1, HLX, TCEA2, TRHR, ESRP2, ADAMTS6, CYP2C19, KCNA10, TESK2, TOR3A, CCDC86, IDO1, TBC1D30, CD80, TEX11, SLC5A7,
NTF3, CACNA1G, THY1, ASPN, SLC24A4, KRTAP5-3, APOL5, INSL5, SALL2, GRIK1, LRIG2, ZNF180, ENTREP2, TCP10L, DSCC1, CPLX3, SCGB1D2, RAP1GAP, RNF5, PVRIG, KCNAB3, EMSY, GNGT2, SLC10A1, HOXA2,
ITIH1, MS4A5, FRAS1, PROP1, TNFSF18, EMC10, HINFP, TMEM143, SSTR2, CASKIN2, GRM7, CCDC177, PLAC1, PRKCE, TAS2R4, SEMA6B, NCR1, GPR21, PRH1-TAS2R14, ZNF507, BMP5, ZFR2, AP1M2, CHRNA10, PFKFB2,
FGF16, TAS2R8, ACKR3, CALCR, KIR3DL1, FGF22, AGTR2, PTPRT, OR1E2, DNAI4, MYH3, AJAP1, SYN1, NANOS1, TPO, KIF17, DNAH6, MMP25, SLC66A3, RHBDF1, RTN2, NOVA2, STAU2, RECQL4, FUT1,
SPTBN5, KIR3DL2, OR7C1, ZIM2, KCTD11, MMP15, PCDHB1, IQSEC2, CHRNE, TOPBP1, EYA3, MYBL1, NKX2-1, CNTN5, FBXO41, KIR2DL4, NEUROD1, ZFYVE9, ZNF287, C5, KRT37, EPHA7, OR7A17, PPP1R9A, PZP,
KIR3DL3, GFRA4, AIRE, NPY4R2, GNAT1, SPAM1, MUC3B, RHEX, HBG1, HIC1, ZNF835, SEMA7A, KCNK12, CHST4, ZW10, CALB2, AMELY, ARHGEF15, CRYBA4, CYP3A7-CYP3A51P, LCAT, MC4R, STEEP1, EMCN, CARD14,
ST6GALNAC5, SLC1A7, EDA2R, CSH2, IL5RA, GNAT2, GJB4, ANKRD34C, PGLYRP4, PTGDR2, CDH12, TRDMT1, MSI1, DRC11, ZNF500, BHMT, BRS3, MTSS2, SPANXB1, ZNF280A, LRRC15, TANC2, HSPB3, IMPG2, ZNF586,
KCND1, OR2W1, SNAI1, TMEM39B, GALR3, OR10H3, LSM14B, NYX, FETUB, HROB, RRH, CTNNBIP1, MMP27, EMX1, TEC, GRAPL, GNA14, ETS1, SCAMP5, GRM5, HHLA1, GRAP2, PCDHGB5, ZNF197, CA7,
DRP2, MFAP5, HAO1, TRPV6, TBC1D31, IFNA16, OPRD1, DNASE1L2, SHC3, KCNJ14, TTC39A, CNPY3-GNMT, ADCYAP1, RFX3, PMM2, IL15RA, PPP1R13B, ERBB4, SORCS3, KRTAP2-3, BEAN1, OR1A1, MMP16, KCNB2, KIT,
OR5I1, PCDH12, LOC102724652, SERPINA6, TENT4A, CXXC4, APLNR, MYCT1, POU4F2, MYF5, PBX3, FN3K, FCAR, CYRIA, UBE2L6, ZBTB6, RASA2, EXPH5, IKZF2, CETN1, ANKRD37, MED25, ANKRD46, VASH1, RFPL3,
CLEC4E, MYO15A, LIFR, LMX1B, MAP7D3, PRAMEF12, MYL1, CEP41, GPR63, BTNL3, CHRM2, MC5R, MAPK11, GH1, SPTA1, DYNC2H1, CSRNP2, NEK11, WNT2, LHX3, TRPM6, MYL3, PCDHA2, UCP1, IL3,
NAXE, PRRG3, MEFV, IFNA21, ADAM30, MUC16, ASCL1, LILRB5, HSF1, MYBPC2, PRIM2, CNGA1, SRGAP2, CNOT2, GPR12, IL9, DCHS1, TENM1, SCARF1, NDUFAF5, PRMT7, SLC5A2, KIR2DS4, ARHGAP33, SNTG1,
TTC21B, GPR132, MYH8, WNT2B, GAS2, DYRK3, CYP2B6, CSDC2, HRK, OR10J1, PDE4A, LRTM1, OR2C1, KIF25, ART4, HTR6, BUB1B, FAM204A, BCL2L14, G6PC2, PLVAP, IPO9, TAS2R13, TCF7L1, PRMT8,
CACNG1, GLT8D2, TNNT3, FOXE3, KLHL29, BEST2, EFCAB6, ADH1A, KDM8, PSG5, PAX8, DOT1L, TCEANC2, NR0B2, OPCML, KLK12, HMGCS2, IFT74, ZNF467, SGCD, CA5B, PODNL1, LINC02210-CRHR1, TAS2R1, PDE7B,
ACTL8, MYOZ1, THRB, TSNAXIP1, HTR2B, IL4, PTPRB, SIRT4, PDE1B, ZNF821, TM6SF1, HTR1E, H3-4, PTPN4, STX4, AIRIM, CST8, IL37, NOTCH4, GPR68, OR2S2, EDN2, TREML2, ACVR2B, NDOR1,
CTXND1, SLC30A4, TNFRSF11A, KRTAP5-2, CSHL1, GSTA3, IFNW1, PCDHGA10, PROZ, AHSP, CYP11B1, ADAMTS20, DAO, TEAD4, CD1B, LOC122526780, OTC, ZIC3, PREX2, ARMCX1, SLITRK2, SLC17A1, CYP2J2, GHRH, FOXH1,
NPFF, NGF, IFNG, CYP11A1, ADGRL4, HUNK, CCDC33, OPN1SW, RFX1, DHRS2, CMKLR1, MED31, CNNM2, USH2A, SPINT4, OR12D2, RFPL2, ANKMY1, OR12D3, IFT54, SIRT6, TAC3, MYL11, PAH, LECT2,
PYHIN1, CRYGA, RGSL1, SLC6A12, VWA7, GLRA1, MYL2, OPN1MW3, ABCA1, LOC102725023, ZNF124, E2F4, MYL4, POU6F1, PGR, STAB2, COL5A1, TBC1D17, SERHL2, NTNG2, PDGFD, KISS1, PCDHB8, NRXN2, CCL15,
TNFRSF11B, CYP7B1, PKDREJ, PTN, TTC13, PSORS1C1, DPYS, SCN1B, VSX1, TRPM8, GPR6, GPRC5D, ROBO4, TRIM10, LRP2, NHERF4, CNNM1, MMP23B, PLA2G4B, MAP3K13, SNCA, FSCN3, HECW1, SLC6A5, NEUROD2,
ACSM3, STARD5, GALR1, RAB43, CYP2A7, SARM1, CHRNA6, FASLG, CHRM4, PSG11, LY6G6C, NEUROG1, ARMCX4, RECK, GPT, USB1, DMWD, KDM4D, SLC6A3, TEK, KLRD1, HABP2, ZNF552, MYOZ3, DAB2,
HTR1B, ESR1, H2BC21, AMOTL2, GUCY1A2, ACTA1, PARP8, BICDL1, PKNOX2, KCNJ16, MYO3A, ADAM2, NNAT, CELSR2, FICD, TMSB4Y, KCNJ4, RNF2, CT55, PLAA, TRPC3, CCL2, LGALS13, GHSR, RALA,
NOX1, DHCR24, KLHL1, BCAM, ERCC4, BFSP2, CTAGE1, ZNF639, KRT85, NKX6-1, CCDC82, FBLN5, ABCG4, OR52A1, HAND2, DOK5, PF4V1, MAN1A1, KCNK2, OR2H1, GJA9, ELAVL2, NHLRC1, CDON, TLX1,
EMILIN2, ZKSCAN3, SNX7, APOBEC2, TRPV5, CBFA2T3, SPATA17, TNNC2, ZNF154, HRH4, CNTFR, PLEKHH3, CSF1, NTN3, FBLN2, ALPK3, TSHB, GPR50, PARM1, GJA4, CHRNB3, AURKB, TRMT61A, P2RY4, CD1E,
PALM, NXPH4, NR5A1, TEDC2, AFM, DCAF4, EFCC1, ITIH4, GABRD, MOB3B, GDPD3, MAGEA8, AFF2, TCTN1, IRF6, TIMM22, GHR, ASB1, PDE6B, GPR15, FAM153A, CALCRL, AMPD1, SETD6, CLDN17,
PLA2G2E, VGLL1, AVPR1B, CACNB1, BARX1, ADAM18, PCDHGA9, MOSPD1, MMP17, UPK1A, WDR41, ST7L, AKR1D1, TNF, ACKR5, KCNIP1, ZNF16, CEACAM4, SAA4, AQP8, PSG9, FOXL2, HOXD9, CLDN8, CHD7,
SLC17A6, IKBKB, TMEM254, XRCC3, RAI2, CILP, FAABTP, ARPP21, CACNA1S, GLI2, AVIL, TMEM127, KPLCE, SULF1, GAN, DPP4, KRTAP1-3, KANSL1L, NCR3, PAMR1, RBM41, FRS2, PSG3, KIR2DS2, HS6ST1,
SLC8A1, MTMR10, ARHGEF9, CHRM5, OR2B2, RPGRIP1L, FSHR, HTR3B, RAPGEF1, NIPSNAP3B, CDX4, PLA2G7, ZKSCAN7, SPIN2A, TAS2R10, OR51E2, ZNF75D, NEU3, OR2B6, ZC3H3, LIM2, CD207, THNSL1, SLC27A6, PAX4,
SOX13, MRLN, TXNL4B, TP73, IGSF1, TRIL, ADA2, KALRN, SIGLEC6, MS4A12, ZPBP, MTNR1B, PSG7, DTWD1, ALX3, SBDS, ST8SIA5, PDYN, GASK1B, IFT56, FGF23, SOX18, GABRA3, MMP13, IL13,
HBE1, POU3F3, GPR162, SCN8A, GAS6, NRSN2, DFFA, HPCA, PDE6H, ACADL, CCL1, KCNJ5, RPUSD2, HNRNPCL1, ZNF701, IRGQ, UPK3A, ITGB1BP2, HRC, CHRND, SUSD5, ZNF506, PGAP4, GHRHR, SLC22A2,
KLK14, ZNF671, PARP11, YIPF4, LPA, CPE, ZCWPW1, PPFIA3, NCAM2, BCO1, RHBDL1, CRX, OLFML2B, CAB39L, ZNF493, CYP21A2, PRSS53, ZNF235, CLDN6, ATRNL1, RHCE, PIK3C3, FRY, NRL, PTPN14,
AZGP1, MC3R, DNAAF3, RORC, CIBAR1, AP3M2, SYTL3, CYP11B2, SPICE1, OSGIN2, RBPJL, PTK2B, GRIK4, FTCD, SMPD3, CERS4, RXFP3, EFNB3, GPRIN2, SSTR3, MEGF6, TMEM120B, TNIP3, PDZD7, TEX15,
IL36R, USP13, CHST5, MYL7, CACNA1C, WNT3, HYDIN, SUPT3H, SHFL, ASAP3, INAVA, BMP6, DENND4A, FBXL7, CRABP1, PHLPP2, KCTD14, FMO5, TACR3, ATL2, GFOD2, FUT5, BTNL2, GJA3, UGT2B10,
CYB5B, GGTLC1, CHAC1, CCNJL, RGS17, TDRKH, CTNNA3, DNMT3A, PLEKHA6, CNKSR2, CCN3, PAX7, MAGEB4, SLC17A7, ABL2, ARMCX2, ABCC8, MPPED1, STAT4, ADRM1, VPS50, MCOLN3, ADAM9, CCDC87, GUCA2B,
NEUROG3, B3GALT1, PPP1R14D, PDCD1LG2, PTH1R, GPR45, CDH20, HESX1, RFX4, EGF, ITFG1, FAM110B, LTK, LPCAT1, NCR2, CD5L, HTR1D, ADRA2B, RAB40A, KERA, WHRN, IFNA6, GNRH2, ZNF585B, TAS2R3

Decreased expression (133):
ETFB, YME1L1, CD81, UQCR10, FABP5, UBE3C, DNM1L, LDHB, ARID4B, MRPS2, FASTKD5, KIF20A, MTPAP, SLC25A46, SLC35F2, SDHB, YARS2, PCNA, KRT14, PGM1, PSMB8, TIMM9, MSMO1, TMEM50A, TBP,
IARS2, CNPY2, CORO1C, TMEM106B, STUB1, TAC4, SERPINB6, UFM1, CAMLG, FAM53C, NDUFC1, DHRS7, THAP11, GGNBP2, SEMA4D, CBR3, PCBD1, CHPT1, CLTC, PPIC, RPN1, TGFBR2, PPP2R3C, NCK2, PFKP,
CDC123, LRP10, DCTD, KIF5B, ABI1, TMEM185B, HMMR, ZDHHC24, NAPG, CARMIL1, RPP38, TSPAN8, BTBD3, ILK, CLPB, PITPNB, ANKRD17, MAGED1, PUF60, BMS1, TM9SF2, NDUFS2, PCMT1, TM9SF3, AKR7A2,
CTPS1, IBTK, ALDH18A1, FRG1, ETNK1, BUD23, ASCC3, YIF1A, AFG3L2, NRN1, HP1BP3, WDR12, VAT1, PJA2, POLR2F, LAGE3, MOAP1, AMDHD2, RSAD1, CTR9, LOC124908558, TOR1AIP1, MRPS7, WSB2, IMPA1,
POLE2, CHIC2, EZH2, TRIP12, AKAP11, MRPS16, NPR2, GFUS, PJA1, TRIOBP, RHOA, ORMDL2, DDIT4, GLOD4, ASXL2, RFK, CDK7, ISOC1, NHP2, LRPAP1, CNIH1, MCUR1, WDR82, TMEM50B, CETN3,
HNRNPF, LAMC1, TM9SF1, TP53RK, ODAM, BCL11B, PRKCZ, PPP1R8
